Organism: Homo sapiens
Source: Enrichr library LINCS L1000 Chem Pert
Set type: genes differentially expressed after treatment with a drug or compound
Resource: https://clue.io/

Up-regulated or higher (21):
- CDKN1B (cyclin dependent kinase inhibitor 1B)
- CEBPD (CCAAT enhancer binding protein delta)
- CHIC2 (cysteine rich hydrophobic domain 2)
- ENPP2 (ectonucleotide pyrophosphatase/phosphodiesterase 2)
- GADD45B (growth arrest and DNA damage inducible beta)
- GBP1 (guanylate binding protein 1)
- GPNMB (glycoprotein nmb)
- GRB7 (growth factor receptor bound protein 7)
- IFI16 (interferon gamma inducible protein 16)
- IGF2BP3 (insulin like growth factor 2 mRNA binding protein 3)
- SCGB1D2 (secretoglobin family 1D member 2)
- SLC35A3 (solute carrier family 35 member A3)
- SPARCL1 (SPARC like 1)
- SVIL (supervillin)
- TBC1D9 (TBC1 domain family member 9)
- TCF7L2 (transcription factor 7 like 2)
- TRIL (TLR4 interactor with leucine rich repeats)
- VAV3 (vav guanine nucleotide exchange factor 3)
- VCAN (versican)
- XIST (X inactive specific transcript)
- ZEB1 (zinc finger E-box binding homeobox 1)

Down-regulated or lower (22):
- CDC25A (cell division cycle 25A)
- PTPRN2 (protein tyrosine phosphatase receptor type N2)
- TIMM8B (translocase of inner mitochondrial membrane 8 homolog B)
- NDN (necdin, MAGE family member)
- GSTM3 (glutathione S-transferase mu 3)
- AMFR (autocrine motility factor receptor)
- C3 (complement C3)
- GAL (galanin and GMAP prepropeptide)
- SEL1L3 (SEL1L family member 3)
- PDGFA (platelet derived growth factor subunit A)
- BEX1 (brain expressed X-linked 1)
- CCND2 (cyclin D2)
- ITGAE (integrin subunit alpha E)
- CGRRF1 (cell growth regulator with ring finger domain 1)
- RPS4Y1 (ribosomal protein S4 Y-linked 1)
- HSPA1A (heat shock protein family A (Hsp70) member 1A)
- NAP1L3 (nucleosome assembly protein 1 like 3)
- FMO2 (flavin containing dimethylaniline monoxygenase 2)
- TCN1 (transcobalamin 1)
- ID1 (inhibitor of DNA binding 1)
- GATA2 (GATA binding protein 2)
- VCAM1 (vascular cell adhesion molecule 1)

Gene set: LJP006 BT20 3H-torin-1-0.12
